Organism: Mus musculus
Source: Enrichr library RNAseq Automatic GEO Signatures Mouse
Set type: genes differentially expressed between conditions of a GEO RNA-seq study

Up-regulated or higher (250):
Adam12, Aebp1, Ago1, Ago2, Ahdc1, AI314180, Alkbh1, Amot, Ampd2, Ankrd11, Ankrd12, Ankrd16, Ano6, Arf3, Por, Arid1a, Arid2, Ash1l, Atp13a1, Atp2b1, Bag3, Bend4, Bltp3b, Bod1l, Brd4,
Brwd1, Bst2, Ca9, Cacfd1, Cacna1c, Cacna1e, Cacna2d4, Capn2, Cat, Cbl, Ccdc88a, Cd209c, Cd3d, Cdk6, Celsr3, Cgnl1, Clic1, Clu, Cnih4, Cnpy1, Col1a1, Col5a1, Col6a5, Col7a1, Coro6,
Creb5, Ctnna1, Cyb5r1, Cyb5r3, Dab1, Dclk1, Dhx9, Dlg5, Dmkn, Dnajc14, Dusp2, Dync1h1, Dysf, E2f8, Edem1, Eif4g3, Elk4, Eml5, Ep300, Esd, Fam193a, Fam78a, Fasn, Fbxl18, Fermt1,
Fgf5, Fhip1a, Fhip1b, Flnc, Fn1, Foxj3, Foxm1, Foxp4, Fry, Fryl, Fus, Fzd10, Gjc1, Gm17132, Gm21769, Gm37515, Gm42669, Gm44715, Gm45038, Gm7516, Gna12, Gpr27, Grip1, Grm6, Gxylt1,
Heatr5a, Hectd1, Herc2, Hrnr, Hspg2, Inf2, Irf2bpl, Itgav, Jade2, Kank2, Kansl3, Kcnj5, Kif1a, Klf2, Kmt2b, Kmt2d, Kmt5b, Krt18, Lama5, Lamb1, Laptm5, Larp1, Lpp, Lrp1, Lrp11, Lrp5,
Lrrc58, Ly96, Mafg, Map4, Mapk8ip3, Mapk9, Med12, Mex3a, Mtcl1, Mtx3, Mycbp2, Myo10, Nav1, Ncor1, Nefm, Nes, Nid1, Nisch, Notch3, Nptxr, Nrcam, Nsd1, Nup214, Nup98, Pafah1b1,
Papss2, Paxbp1, Pde6h, Phip, Pid1, Pkib, Plcg1, Plec, Plod3, Plp2, Plxna1, Plxnb1, Pou6f1, Pprc1, Prickle3, Prkcq, Prpf39, Prr12, Prrc2a, Prrc2b, Psmb10, Ptbp1, Ptpn12, Ptprs, R3hdm1,
Ranbp10, Raph1, Rere, Rfwd3, Rnf169, Rprd2, Rrbp1, Rspo1, S100a10, Samd15, Sbsn, Scn5a, Sec16a, Sec24b, Sec31a, Sema6a, Setx, Sfpq, Sh2b1, Sipa1l3, Slc20a1, Slc39a4, Slc4a4, Smpd4, Snhg11,
Son, Spaca6, Spta1, Src, Srrm2, Sv2c, Syvn1, T, Tapbpl, Tardbp, Me1, Tenm4, Tet1, Tet3, Tmem72, Tnk2, Tnr, Tnrc6a, Tpcn1, Trak1, Trh, Trim39, Trim56, Trip12, Trrap,
Ube4b, Ubn2, Ubqln2, Ubr4, Uggt2, Ulk1, Utp20, Vcp, Vim, Vps37a, Wdr13, Wdr26, Wnk1, Xpo6, Xpr1, Ylpm1, Zc3h7b, Zdhhc21, Zfp384, Zfp592, Zfp668, Zmat3, Zscan10, Zzz3

Down-regulated or lower (250):
Smim13 Gadd45b Stard5 Dnaaf2 Nsa2 Hspa14 Ppp1cb Ndnf Prpf38a Actl6a Pgam1 Txnrd3 Rpsa-ps2 Wdr4 Selenof Dcun1d5 Fhdc1 Rpa1 Arpp19 Lman2 Zc4h2 Usp5 Gtf2e1 Yars1 Tfdp1
Mkrn1 Idh1 Eif3h Gm8258 Msantd3 Nsmce1 Eipr1 Snx8 Fgfbp3 Rcn2 Shq1 Gm6136 H1f0 Arl1 Eif5a Dhodh Cables1 Tspan31 Smim15 Ect2 Arl6 Gphr Gins4 Olig3 Ntmt1
Sinhcaf Fkbp4 Myl9 Paip2b Tbc1d15 Saal1 Sap30 Steep1 Sparcl1 Mrps23 Rps6ka6 Ppp1ca Slc25a17 Ptpn3 Cyb5b Mat2b Senp3 Cxcl12 Drg1 Sfrp1 H2az1 Lpl Ttc1 Utp18 Snrpa1
Sqle Tmem242 Cacybp Klhdc2 Cnn1 Gtpbp3 Ptn Fabp5 Nudcd2 Eif2d Timm44 Mad2l1 Nubp1 Armc10 Matn2 Pdcd10 Snrnp25 Gsn Ttc27 Eif2b2 Pnpo Slbp Meox1 Skap2 Myh13
Bccip Klhl7 Wdr37 Rpl7l1 Hax1 Gm5121 Eif2s3x Gm3512 Cdc23 Lap3 Vmp1 Uba2 Rps3 Dut Haus2 Slc35f2 Sema3c Fsaf1 Ccn1 Hdac1 Ntrk2 Cth Traip Chchd3 Nxt1
Kynu Rasgrp2 Csrp2 Bap1 Prr5l Suds3 Cmpk1 Caap1 Get1 Acat2 Zfp1008 H3f3a Pnrc2 Rasl11b Zfp867 Ndufs1 Slco1a5 Slc2a1 Tspyl1 Ndufv1 Cenpp Tspan5 Tpi1 Amotl2 Mid1ip1
Park7 Mccc1 Pgrmc1 Dek Arvcf Pja1 Spc25 Arhgap29 Smim12 Scrn2 Prc1 Gm9800 Acyp1 Tipin Pard6g Ppp2r3c Ensa Prmt3 Pdcl Gpank1 Sumo3 Bpgm Tmeff1 Snrnp40 Fstl1
Tubb2b Csnk1a1 Gadd45a Anxa6 Rcbtb2 Gm6685 Vamp4 Phgdh Plat Rab28 Gm5867 Lin28a Acsl4 Fdft1 Clpp Cabp7 Morf4l1 Orc2 Rps19-ps7 Vps26a Magohb Itgb8 Elp3 Mtmr14 Cst3
Smoc1 Wdr45b Ipo11 Pllp Syf2 Anapc2 Mcm7 Crabp1 Lhpp Nip7 Plekhj1 Fam32a Eif1ax Sap18 Nme3 Mesd Prdx4 Yme1l1 Fzd7 Nectin2 Cdkn1b Gm12696 Pex19 Mdk Meis2
Peg12 Mars1 Tpd52l2 Pdpn Arl6ip5 Ndufaf1 Folr1 Lrig1 Actr3 Snx5 Tspyl4 Orc1 Vgll4 Zfp1009 Psat1 Idh2 Mycl Sult4a1 Echs1 Atp2b4 Fundc2 Gm5869 Tnfrsf21 Apex1 Depdc1a

Gene set: Automated Frequency Sampling Divergence GSE129014 1
Study: GSE129014
